Organism: Mus musculus
Source: LncRNA2Target, expression changes after lncRNA knockdown or overexpression

Genes that go up (49):
Api5, Rtl8c, Adamts9, Zp1, Fgf11, Mark4, Mslnl, Brf1, Jph2, Cd59b, Vcam1, Gm17529, Irf7, Rdh5, Klhl11, Clec2l, Gm6744, Dmrt3, Mfap4, Sp8, Serpina3g, Tmem269, Apob, Nrxn1, Lrrc51,
Lsp1, Zfp36l2, Foxb1, Iho1, Ebag9, A230059G12Rik, Fbln7, Ocstamp, Ugt8a, Nfxl1, Lmcd1, Slc26a7, St6galnac6, Il15ra, Adamts12, Qrich2, Tex35, Cnnm2, Col19a1, Hyal3, Evc, Ggt5, Nrarp, 4930590J08Rik

Genes that go down (18):
Atp5po, Atp6v0d1, Bag4, Cldn9, Coq6, Dgkh, Gadd45a, Gpatch8, Map3k11, Mov10, Plscr1, Rad51ap1, Rplp2, Rrp9, Slc25a51, Smurf1, Tex2, Wee1

Experiment: linc1313 experiment 67
